Organism: Homo sapiens
Source: Enrichr library Drug Perturbations from GEO
Set type: genes differentially expressed after treatment with a drug or compound
Resource: http://www.ncbi.nlm.nih.gov/geo/

Up-regulated or higher (282):
AARS1, ABCE1, ACADVL, ACBD3, AKR1C1, AKR1C3, ALDH1A3, ALDH3A1, ALDH3A2, ALDOA, ANP32B, ANXA1, AP3S1, ARF4, ASNS, ATF4, ATP5F1B, ATP5MC1, ATP5MK, ATP6V1G1, BANF1, BASP1, CA12, CALU, CAPNS1,
CAPS, CCDC59, CCNA2, CCNG1, CCT4, CDC20, CEBPB, CHGA, CKS2, CLIC4, CNBP, COPB1, CPNE3, CRELD2, CRISPLD1, CSK, CTDNEP1, CYCS, CYP1A1, CYP1B1, DAD1, DCXR, DDIT4, DDX21, DDX46,
DEK, DEPTOR, DHRS3, DNAJB11, DSG2, DUSP6, EEF1A1P9, EIF2S2, EIF3D, EIF3E, EIF4A1, EIF4A3, EIF4B, EIF4EBP1, EPB41L4A-AS1, EPHX1, EPRS1, ERFE, ERH, ETFA, FASN, FBL, FDFT1, FGFBP1, FHL2,
FOXD1, FTH1, FTH1P5, FTL, G0S2, G6PD, GADD45A, GAPDH, GARS1, GCLC, GCSHP5, GDPD5, GFPT1, GJB6, GMFB, GNG5, GNL2, GNL3, GOLT1B, GPI, H3P6, HERPUD1, HIF1A, HMGA1, HMGN3,
HSP90AB1, HSP90B1, HSPA5, HYOU1, IARS1, IER5L, IGF2BP2, IGFBP2, ILF2, IMPA2, IMPDH2, INTS13, IRF2BPL, KARS1, KAZN, KDELR2, KDELR3, KIF5B, KLF10, KTN1, LAMB3, LARP1, LOC728825, LYPLA1, MAD2L1,
MAGED1, MANF, MAPK6, MARS1, MKNK2, MLEC, MLPH, MRPL42, MSX1, MTHFD2, MTPN, MYC, MYO18A, MZT1, NAA50, NDUFA1, NDUFA11, NDUFAB1, NDUFS5, NMD3, NME1, NME1-NME2, NOB1, NOLC1, NOP58,
NPM1, NQO1, NRIP1, OSBPL8, P4HB, PA2G4, PABPC3, PCBP1, PDIA6, PEDS1, PEG10, PFN2, PHGDH, PIR, PJA2, PLAU, PLS1, PMAIP1, PPIB, PPP1CC, PPP1R15B, PRRC1, PSMD14, PTGES3, PTMA,
PTRH2, PYCR1, RAB1A, RAB6C, RAB8A, RACK1, RAD51AP1, RBBP8, RESF1, RHOD, RPF2, RPL12, RPL19, RPL22L1, RPL26L1, RPL27, RPL28, RPL30, RPL32, RPL35A, RPL36A, RPL36AL, RPL4, RPL41, RPL8,
RPL9, RPLP0P6, RPS11, RPS12, RPS2, RPS24, RPS29, RPS3, RPS4X, RPS7, RRM2, RTRAF, RUMY4, S100A16, SEC13, SEC23A, SEC61A1, SEC61G, SELENOF, SEM1, SETP4, SF3B1, SHMT2, SINHCAF, SLC1A5,
SLC25A3, SLC39A10, SLC39A8, SLC3A2, SLC7A11, SLC7A5, SLIRP, SLPI, SMNDC1, SNHG16, SNRPF, SPIN1, SPP1, SPRY2, SRP19, SRP72, SRXN1, SSR1, TACSTD2, TALDO1, TGFA, TGFBI, TKT, TMED10, TMEM263,
TMOD1, TMPO, TMX1, TOMM20, TOMM5, TOMM7, TOMM70, TRIB3, TRIM28, TSKU, TSPAN13, TUBA1B, TUBA1C, TVP23B, TXN, TXNDC5, TXNRD1, UBE2D2, UBE2E1, UBE2S, UGDH, UPP1, USO1, VDAC1, XPOT,
XRCC6, YARS1, YBX1, YIF1A, YWHAG, ZBTB41, ZDHHC20

Down-regulated or lower (318):
ABLIM1, ACAT2, ACTB, ACTN4, ADAR, AKR1B1, ALDH9A1, ANXA11, ANXA2, ANXA2P2, ANXA3, ANXA4, AP2S1, APEX1, ARF5, ARL4C, ARL6IP1, ARLN, ARPC1A, ARPC3, ASAH1, ASS1, ATP1B1, ATP2B4, ATP5F1C,
ATP5F1E, ATP5IF1, ATP5MF, ATP5MG, ATP6V0E1, ATP6V1D, ATRAID, B2M, BCAP31, BEX3, BNIP3, BNIP3L, BSCL2, C12orf75, C19orf33, CALM1, CALM2, CAP1, CAV1, CCDC146, CCDC51, CCN1, CCN2, CCNB1IP1, CCT3,
CD24, CD47, CD63, CD9, CDH1, CDH3, CDH6, CEP55, CERT1, CETN2, CFL1, CHCHD2, CHP1, CIAO2A, CIRBP, CISD1, CLK2, CLN5, CLSTN1, COA3, COL12A1, COX5B, COX6B1, COX6C, COX7C,
COX8A, CREG1, CRIP2, CTSA, CTSV, CWC15, CXXC5, CYB5R3, DAG1, DANCR, DDR1, DDX39A, DDX47, DENND10P1, DHCR24, DSP, DSTN, DYNLL1, DYNLT1, DYNLT2B, ECHS1, EEF1B2, EEF1G, EFNB2, EMC4,
ENC1, ENO1, EPCAM, EZR, FGFR3, FLNA, FOLR1, FSTL1, GABARAP, GCHFR, GDE1, GLB1, GLTP, GPRC5A, GPX1, GPX3, GRHL2, GRN, GSTP1, GTF2IP1, H1-2, H2AC19, H2AZ1, H2BC12, H3-3B,
HDAC1, HEXB, HIGD1A, HIGD2A, HINT2, HK1, HLA-A, HMGB3, HMGN1, HMGN2, HNRNPK, HOXB7, HSD17B10, HSPB1, ID1, IDH2, IGFBP3, IGFBP7, ISCU, ITM2B, JAG1, JUP, KHDC1L, KLHDC2, KRT19,
KRT8, LAMA5, LAMP1, LAMTOR4, LAPTM4A, LCN2, LGALS1, LOC101927151, LOC158960, MAL, MARCKSL1, MCM3, MEIS1, MEOX1, MFAP2, MRFAP1, MRPL33, MRPL49, MRPS33, MT-CO2, MT-CO3, MT-ND2, MT-ND4, MTCH1, MTHFD1,
MXRA7, MYH10, MYH9, MYL12A, MYL6, MYL6B, MYO5C, MYOF, NAXD, NBPF14, NCOA4, NDUFA3, NDUFB2, NDUFB4, NDUFB5, NDUFS3, NEDD8, NELL2, NEURL1B, NHSL3, NONO, NPC2, NPTN, NRM, NUTF2,
OAT, OST4, PAX8, PDZD11, PERP, PFDN5, PGAM1, PGK1, PGM1, PKM, PLK2, PLS3, PLXNB2, PNMA1, PODXL, POLR2I, PPIA, PPL, PRDX2, PRIMA1, PRR13, PSAP, PSMB4, PTPRF, PTRHD1,
PTTG1IP, PXMP2, QARS, RBM4, RCN2, RNASEK, RNF167, RNPEP, RPL11, RPL21, RPL35, RPL7A, RPN2, RPS14P3, RPS17, RPS20, RPS21, RPS27, RPS3A, RPS9, RRAGA, RRM1, S100A10, S100A11, S100A2,
S100A4, S100A6, SCD5, SCGB2A1, SEC11A, SELENOH, SF3B5, SFN, SLC34A2, SMIM19, SNHG6, SORT1, SOX4, SPPL2A, SRP9, SRSF2, SRSF6, SSR4, SUMO3, SUMO4, SYNGR2, TAGLN, TGFBR2, TIMM8B, TIMP2,
TM7SF2, TM9SF2, TMBIM4, TMEM106C, TMEM139, TMEM14B, TMEM14C, TMEM98, TMSB10, TMTC1, TMX2, TNNC1, TPI1, TPM1, TRIM43B, TRMT5, TSPAN1, TSPAN6, TUBA1A, TUBA4A, TUBB, TUBB3, TUBB4B, TXNDC17, TXNIP,
UBA1, UBE2V1, UBL5, UCP2, UFC1, UQCR10, VAMP8, VDAC3, VPS52, WDR45B, WDR54, WDR83OS, WLS, YWHAB, YWHAQ, YWHAZ, ZMPSTE24, ZWINT

Gene list: Bisphenol A 6623 human GSE17624 sample 2661
Study: GSE17624
